# BRD-K49669041_BX-912_MDAMB231_3_h_10_um

Organism: Homo sapiens
Source: Harmonizome dataset LINCS L1000 CMAP Signatures of Differentially Expressed Genes for Small Molecules
Set type: small molecule perturbation
Association: gene-small molecule associations by differential expression of gene following small molecule perturbation
Measurement: gene expression by L1000 assay

Increased expression (104):
FASTKD5, NGRN, TPSB2, EMP1, CCL21, S100A2, CXCL2, PCOLCE, SCGB1A1, NME5, CSF2RB, TSC22D3, CPA3, RNASE1, FCGBP, IFI27, SST, SERPINF1, TREM1, LYZ, BEX3, PRSS21, RASGRP1, NFKBIA, DDIT4,
ENPP2, FYB1, CDH1, LCN2, TOB1, SELENBP1, DLC1, MPO, OSBPL9, ME1, UGCG, SPON1, CA12, ISG15, AEBP1, TSPAN13, DMBT1, COL3A1, MPPED2, SCNN1A, CYP4B1, RAB21, IER3, ITM2A, MLF1,
FBLN1, HPGD, SFN, HLA-DQA1, CETN2, STC2, TSKU, TSC22D1, ESR1, 1060P11.3, LAPTM4B, CRLF1, DCN, CBX1, ID3, SERPINA1, CD59, SFTPB, NFIL3, CHPT1, MAOB, TPSAB1, CLC, NTS, NPTX2,
TXNIP, CA2, PRG2, ATF3, PTP4A2, TFRC, ATP2B1, ASNS, CIB1, BHLHE40, CSTA, PTGDS, IL7R, LPL, IL6ST, NPR3, BDH2, FOLR1, ISYNA1, SELENOW, PCDH17, IGFBP2, TFPI, HGF, ID1,
CLDN10, SELENOP, C1orf54, MMP9

Decreased expression (75):
ADAMTS5, ADO, AMOTL2, AZGP1, BAZ1A, BEX1, BHLHE41, BMP4, CACNA1A, CAMK2N1, CCL4, CCNF, CDC42EP3, CITED2, CNOT4, COL13A1, CREB1, CXCL11, DDX3Y, DHRS2, DKK1, DNMBP, DUSP4, EFS, EGR2,
FOSL1, FZD5, FZD7, GABPB1, GAD1, GBP1, GPATCH8, HMGA2, IFI16, IFNG, INSM1, IRS1, IRS2, JADE2, JMJD6, JUN, KANK1, KDM5D, KIZ, KRT7, LDHB, LMO3, LPIN1, MAFF, MARCHF3,
MYBL1, NAV2, NT5E, NUP62, OPN3, PKP2, PODXL, PPP1R10, PROM1, PSRC1, RAI14, RRS1, SCG5, SCYL3, SERPINB2, SFRP1, SNAP25, SPOCK1, SS18L1, ST18, SYNJ2, TFAP2C, TIMM9, ZHX2, ZNF451
